Dnmt3B-Mediated Decommissioning Enhancers Linked GSE134267 1
Mus musculus, Enrichr library RNAseq Automatic GEO Signatures Mouse

Study: GSE134267
Set type: genes differentially expressed between conditions of a GEO RNA-seq study

Up-regulated or higher (250):
Ptpn22, Adgrf1, Itm2c, Plaur, Pcdh7, Tbc1d2, Pde1c, Calml3, Rab11fip5, 4930523C07Rik, Proser2, Psat1, Tbx3, Fam110a, Tacstd2, Rnf225, Muc1, Arhgdib, Plekhm1, Fermt1, Rhpn2, Pgm2l1, Wnt9b, Arl4d, Rprm,
Fam171a2, Heg1, Fosl2, Ehf, Cbln1, Hsd17b11, Eif4ebp2, Thbs1, Me2, Klf5, Mfsd6, Fam174b, Sesn3, Epor, Lrrc3, Cfap52, Plk5, Napepld, Crispld2, L1cam, Btg2, Gucy2g, Gprc5b, Ndrg4, Bmpr1b,
Fn3krp, Sncg, Lrrc26, Tns3, Tmem238l, Ly6e, Ociad2, Ciart, Map6, Fam20c, Zbed6, Bcl6, Axin2, Ptges, Cldn8, Wfs1, Tnfsf10, Mtcl2, Bcam, Tor4a, Itga3, Hsph1, Fam234a, Elf3, Mid1ip1,
Muc20, Cdh1, Hmga1b, Tnfrsf19, Sbspon, Cldn4, Tbc1d16, Tpd52l1, Pdcd4, Slc26a2, Fgd3, Nat8f3, Fanca, Arc, S100a6, Psca, Adora1, Rps3a2, Slc14a1, Acvr2b, Bcl9l, Gm8730, Vopp1, Cpn1, Pmaip1,
Aqp4, Bspry, Exph5, Cryab, Klrg2, Spire2, Gstt3, Fam3d, Sft2d2, Vtcn1, Nat8f7, Arhgdig, Slc25a48, Ston2, Krt80, Tbc1d9, Nr1d1, Cadm1, Galm, Mbp, Ldhd, Grm4, Abcc4, Cyp2a5, Lrba,
Eml2, Zfp605, Megf9, Pm20d1, Rnf183, Endod1, Pnma8b, Krt18, Cacnb3, Rad21, Coro2a, Rcn2, Fam149a, Atp10b, Gsdmc2, Cdon, Lamb3, Aqp3, Shroom3, AU021092, Rps3a3, Ephx1, Phospho1, Trim12a, Sptssb,
Tnn, Prox1, Rps4l, Tiam1, Ugt8a, Dsp, Esyt1, Aqp2, Rab11fip1, Hspa1a, Mlph, Hsd3b3, Zan, Cpne8, Pllp, Dnase1l2, Mpped2, Haus4, Styk1, Stard13, Upk3b, Tmem45b, Tpm3-rs7, Aldh1a3, Muc4,
Tgfbr3, Slc40a1, Acp3, Pfkfb3, Mta3, Cyp4b1, Syk, Irs3, Lrig1, Eps8l1, Nipal1, Hspa1b, Krt23, Slc4a5, Phactr1, Faim2, Slc9a4, Atp8b1, Gstm2, Sgpl1, Ucp2, Hsd3b9, Fcgbp, Wnt4, Tenm3,
Itga2b, Elf5, Plet1, Podn, Rec8, Dmkn, Akr1b1, Epha7, AC149090.1, Fam241a, Sema3c, Gata3, Mycbpap, Wnt7b, Lrch4, Agfg2, Ampd3, Hacd4, Cdc50b, Phf6, Foxq1, Esrp1, Rasal1, Serinc2, Ppl,
Pdgfa, Dclk3, Cd79b, Scin, Sort1, Camkk2, Pigr, Znfx1, Noct, Hif1a, Scrn1, Myh10, Slc12a2, Phyhipl, Zfp36, Ptpn14, Adh1, Gcnt3, Gsdmc3, Aldoc, Trib1, Nbl1, Myof, Sptbn2, Abcg1

Down-regulated or lower (250):
Fstl1, Gm10053, Crnkl1, Gpc3, Cox6b1, Csdc2, Uqcr10, Cd93, Atp5mj, Ak1, Cox7b, Uqcrh, Txlng, Slc16a7, Slc5a1, Peg3, Rpl5, Xpo1, Snrpg, Obsl1, Cox7a1, Tmem207, Mitf, Zc3h7a, Hsp90b1,
Ptpru, Tomm5, Phpt1, Igf1, Jag1, Slirp, Mrps6, Lox, Sfrp1, Rbm39, Cytip, Col7a1, Hoxd10, Gm12895, Sostdc1, Nxpe3, Uqcr11, Slco1a6, Greb1, Serpina3b, Slc16a6, Slc1a1, Ndufb5, Hgfac, Cst3,
Mro, Cox4i1, Atp5mk, Ndufa12-ps, Cacna1c, Serpinh1, Rps7-ps3, Slc5a8, Tfrc, Slc23a3, Atp2b4, Itgb6, Gm8355, Pcolce, Grb10, Agps, RP23-402O17.1, Cox6a1, Hsd3b8, Bcl6b, Zfp57, Elfn1, Rps3a1, Hsd3b4, BC064078,
Atp5f1c, Mtmr4, Lars2, Gm19065, Cox7a2, Zfp697, Nfil3, Defb1, Sema4c, Slc6a18, Cops9, Eaf2, Hspa5, L3hypdh, Mrps23, Apln, Ckmt1, Plekhg1, Atp8b2, Rplp0, Efhd1, Cmtm3, Gpc6, Etnk1, Acot7,
Setdb1, Vmn1r-ps128, Sema6c, Adcy1, Esrrb, Ace, Sh3pxd2a, Gm8116, Ldhb-ps, Gm15459, Aplnr, Slc6a13, Slc60a1, Enpp1, Got1, Arg2, Slc6a17, Slc6a15, Dpp4, Ptger3, Tenm4, Tmem37, Ppib, Kif23, Hif3a,
Pfkp, Gm42715, Rcn1, Fam81a, Rwdd1, Dusp15, Mcm6, Atp6v1h, Arrdc3, Aoc3, Kng2, Fabp4, Gde1, Ccdc141, Rpl34, Xpnpep2, Ndufb8, Ostc, Smoc2, Zim1, GM9747, RP24-560O24.2, Ndrg2, Gnb4, Ca15,
Dbn1, Myef2, Mcam, Umod, Erhrt-ps, Chst3, Gm10175, Postn, Dlst, Acot9, Apoe, Fstl3, Atp5mf, Mep1b, Ace2, Msantd2, Arhgef25, Btnl9, Gdf11, Serpina6, Nid2, R3hdm1, Elovl2, Slc23a1, Slc15a2,
Calr, Anxa3, Sdf2l1, Dkk3, Alg12, Manf, Myom1, Ahcy, Slc26a4, Wfdc2, Plau, Kng1, Rasgrp1, Dnmt3a, Ndufb10, Prom1, P3h3, Ckb, Slc22a29, Hmgb2, Emp1, Fkbp5, Spcs3, Idh3a, Hacd1,
Ndufab1, Rab27a, Ppp1r1a, Mmp15, Hddc3, Aadat, Atp5mg, Atp5pf, Egf, Cnn2, Cpt1b, Rrm2, 1110065P20Rik, Shmt1, Rps15a, Ppic, Chac2, Lyz2, Itga6, Prss12, Fam110d, Ttr, Ndufa1, Ndufb4, Rab11a,
Ly6a, Wfdc15b, Hmga1, Ndufaf4, Tra2a, Tpm3, Cox7c, Map3k7cl, Atp5po, Serpina10, Tesc, Gm12896, Abcc3, Pla1a, Nt5m, Cox6c, Nudt4, Sh3pxd2b, Slc12a1, Frmd4a, Abca13, Npnt, Sprr2a2, Kcnj1, Timm8a1
